Organism: Homo sapiens
Source: Enrichr library RNA-Seq Disease Gene and Drug Signatures from GEO
Set type: genes differentially expressed between conditions of a GEO RNA-seq study
Resource: http://www.ncbi.nlm.nih.gov/geo/

Up-regulated or higher (497):
ACVR2B, ADGRF1, ADIPOR1, AKAP12, AKAP13, ALDH18A1, AMD1, ANAPC5, ANKFY1, ANKHD1, ANKRD52, ANP32B, ANXA1, ANXA2, ANXA5, APEX1, APH1A, API5, APP, AREG, ARF4, ARHGAP12, ARHGAP29, ARHGAP35, ARHGEF12,
ARL5B, ARPC4, ATG9A, ATP5MJ, ATP6V0E1, ATP6V1G1, ATXN7L3, B2M, B4GALT5, BAP1, BAZ1A, BAZ2A, BCCIP, BLMH, BMS1, BRD3, BSDC1, BSG, BTG3, BZW1, CALM3, CANT1, CAPN2, CAPZA1, CARM1,
CCDC50, CCNC, CCT5, CD164, CDC42EP1, CDC42SE1, CDK12, CDK2, CERS2, CHD1, CHD8, CHMP1A, CKAP4, CLCN3, CLIC1, CLNS1A, CLTC, CLU, CNOT9, COLGALT1, COTL1, COX20, CPNE1, CPOX, CRKL,
CSDE1, CSK, CSNK1E, CTDSP1, CTDSP2, CTNND1, CTSA, CTSB, CUL1, DAP, DCAF7, DCAF8, DDX21, DDX23, DFFA, DHCR7, DIAPH1, DR1, DSC2, DSG2, DST, DYNC1H1, EEF1A1, EEF1B2, EEF1G,
EFCAB14, EFTUD2, EHD1, EHD2, EIF1, EIF2AK1, EIF2S1, EIF3B, EIF4EBP2, EIF4G1, EIF4G2, EIF5, ELF1, ELK3, ELOVL6, EPCAM, ERBIN, EREG, ERLIN1, ERO1A, F11R, F2RL1, FABP5, FAM120A, FAM171A1,
FBXO28, FKBP1A, FKBP5, FNDC3A, FSCN1, FTL, FYCO1, GAA, GABARAP, GALNT1, GART, GCN1, GDAP1, GEMIN4, GET3, GLG1, GLO1, GNAS, GNB1, GNPDA1, GOLM1, GPAT3, GPAT4, GRB2, GTF2I,
GTF3C2, H3-3A, H3-3B, HDGF, HEATR1, HECTD1, HIF1AN, HLA-C, HMGCR, HMGN1, HNRNPA0, HNRNPAB, HNRNPF, HSBP1, HSPA5, IGF2R, IRAK1, IST1, ITGA2, IVD, JAK1, JOSD1, JPT1, JPT2, JUN,
JUP, KCTD20, KDELR2, KDM2A, KDM5B, KIF1B, KIF5B, KLF3, KLF6, KLHDC3, KPNA2, LAMC1, LAMP1, LAPTM4B, LARGE2, LDLR, LIMA1, LIMK1, LPCAT1, LRPPRC, LRRC59, LRRC75A, LYPLA2, MACC1, MAGEB1,
MAGEB2, MAP1LC3B, MAP2K4, MAP4K4, MAP7D1, MAPK6, MAZ, MCC, MCL1, MCM2, MCM6, MDN1, MEST, MEX3D, MGAT4B, MIA3, MID1, MLXIP, MORF4L1, MRFAP1, MRPS27, MRPS7, MT-CO2, MT-CO3, MT-CYB,
MT-ND1, MT-ND3, MT-ND4, MT-ND4L, MT-ND5, MT-ND6, MTCH1, MTMR2, MTRNR2L1, MTRNR2L12, MTRNR2L8, MYL12A, MYL6, MYO10, MYO1C, MYO6, NADK, NAT10, NIBAN2, NKAPD1, NME1, NME1-NME2, NOTCH2, NPEPPS, NPLOC4,
NR1D2, NRBP1, NTSR1, NUFIP2, NUP160, NUP88, OAZ1, ODC1, OGA, OXSR1, PABIR2, PABPN1, PAIP2, PALLD, PAPOLA, PCSK9, PDIA3, PDIA6, PDP1, PDPR, PEG10, PERP, PEX26, PFAS, PGAM5,
PHB1, PHLDA1, PIP5K1A, PLAGL2, PLS3, PMAIP1, POLR2A, PPP1R15B, PPP2CB, PPT1, PRDM4, PRDX3, PRDX6, PRR14L, PRRC2C, PSAP, PSMB1, PSMB4, PSMB5, PSMD11, PSMD2, PTBP3, PTDSS1, PTK2, PTP4A2,
RAB25, RAB5B, RAB5IF, RAC3, RAD21, RAF1, RANBP1, RANGAP1, RAP1B, RBBP4, RBM15B, RBPJ, RCC2, RDH11, RETREG2, RFFL, RHOA, RHOBTB3, RIMOC1, RNF10, RNF145, RNF38, RNF4, RNF44, RNPS1,
RPL10, RPL10A, RPL12, RPL13, RPL13A, RPL17, RPL18A, RPL22L1, RPL23, RPL23A, RPL24, RPL26, RPL27, RPL27A, RPL28, RPL29, RPL30, RPL31, RPL32, RPL34, RPL35A, RPL36, RPL36AL, RPL37, RPL37A,
RPL39, RPL4, RPL41, RPL5, RPL7, RPLP0, RPLP1, RPLP2, RPN2, RPS12, RPS13, RPS15, RPS15A, RPS18, RPS20, RPS21, RPS23, RPS24, RPS25, RPS27, RPS29, RPS6, RPS8, RPS9, RRP1B,
RTN4, S100A16, SACK1H, SCD, SCRN1, SDCBP, SEC11A, SEC22B, SENP2, SERBP1, SERF2, SERINC1, SERPINH1, SFXN1, SGPL1, SH3BGRL3, SH3GL1, SLC16A1, SLC25A22, SLC25A39, SLC25A6, SLC2A3, SLC35E2B, SLC38A2, SLC39A6,
SLC5A6, SLC6A8, SMARCA5, SNRPD3, SNRPE, SNU13, SNX9, SOD1, SOX4, SPR, SPRYD3, SQLE, SREBF2, SRM, SRSF5, SRXN1, SSR2, SSR3, STARD7, STIP1, STK4, STMN3, STRN4, SUGT1, SUPT6H,
SUZ12, SYBU, SZRD1, TAF15, TBL1X, TCF3, TCF7L2, TEAD1, TEX10, TFDP1, TGOLN2, TJP1, TLCD3A, TMBIM6, TMED5, TMEM106C, TMEM131L, TMEM43, TMEM50A, TMEM97, TMOD3, TMX2, TNFRSF10A, TNFRSF10B, TNFRSF10D,
TNFRSF21, TNPO1, TOMM34, TOMM6, TOR1AIP2, TPM4, TPT1, TRAF4, TRAM1, TRAPPC1, TRMT112, TSPAN14, TSR1, TUBA1A, TUBB, TUFM, TXNDC5, UBC, UBE2D3, UBE2V1, UBE3C, UBE4A, UBE4B, UBP1, UBQLN1,
UBXN7, USP11, VAMP3, VAPA, VAT1, VGF, VIRMA, VPS35, VPS37B, VPS4B, VTI1A, WASHC5, WDR26, WDR6, WEE1, WNK1, XPO1, YTHDF3, YWHAH, ZCCHC3, ZDHHC6, ZMAT2

Down-regulated or lower (493):
AASDHPPT, ABI2, ACBD3, ACLY, ACTG1, ACTN1, ACTN4, ADAM9, ADAR, ADSL, AGFG1, AGO2, AHCY, AIDA, AK4, ALDH1A3, ALDOA, ALYREF, ANLN, ANP32E, ANXA3, AP3D1, AP3M1, AP3S1, APEH,
APLP2, ARF1, ARF6, ARL6IP1, ARPC1A, ARPC5, ARPP19, ASAP1, ASCC3, ASNS, ATF4, ATP13A3, ATP1A1, ATP1B1, ATP2A2, ATP2C1, ATP5F1B, ATP5PB, AZIN1, BAZ1B, BCL2L1, BCLAF1, BECN1, BUD23, C1QBP,
C6orf62, CALM1, CALR, CANX, CAPN1, CAPNS1, CAPRIN1, CARS1, CASP2, CBX5, CCDC47, CCNB1, CCND1, CCNJ, CCT2, CCT3, CCT4, CCT6A, CCT7, CCT8, CD44, CD9, CDC20, CDC27, CDCP1,
CDK6, CENPF, CERS6, CHD4, CHORDC1, CIBAR1, CKAP2, CLDN7, CLIC4, CLINT1, CNBP, CNOT7, COPG1, COPS2, COPZ1, CORO1C, COX6C, CPD, CPNE3, CRIM1, CSE1L, CTNNA1, CTNNB1, CTR9, CYB5B,
CYCS, CYP24A1, DAG1, DBN1, DCBLD2, DDB1, DDIT4, DDX18, DDX3X, DDX46, DESI2, DHCR24, DHX15, DHX9, DKK1, DLD, DLST, DNAJB1, DNMT1, DPYSL2, DSP, DSTN, DUSP6, DYNLL2, EBNA1BP2,
EEF1D, EEF2, EHMT1, EHMT2, EIF1AX, EIF2S3, EIF3A, EIF3C, EIF3D, EIF4A1, EIF4A2, EIF4H, EIF5A, EIF5B, EMC10, ENO1, EPRS1, ERRFI1, ETV5, EXOC5, EZR, FAM168B, FAM3C, FAM91A1, FAR1,
FARSB, FASN, FAT1, FBXW11, FLNA, FLNB, FOCAD, FTH1, FUBP3, FYTTD1, G3BP1, G3BP2, GAPDH, GARS1, GDA, GDF15, GEMIN5, GHITM, GID8, GMFB, GPBP1L1, GPI, GPRC5A, GPX4, GRPEL2,
GTF2F1, H1-0, H2AZ1, HACD2, HDLBP, HIF1A, HK1, HMGA1, HMGA2, HMGB1, HMGN2, HNRNPA2B1, HNRNPA3, HNRNPC, HNRNPD, HNRNPDL, HNRNPH1, HNRNPH3, HNRNPK, HNRNPL, HNRNPM, HNRNPU, HNRNPUL1, HSP90AA1, HSP90AB1,
HSP90B1, HSPA13, HSPA8, HSPD1, HSPE1, HYOU1, IARS1, IER3, IFITM3, IGFBP2, IPO11, IPO8, IQGAP1, IREB2, ITGA3, ITGB4, ITPR3, ITPRID2, IVNS1ABP, JADE2, KARS1, KIF1C, KITLG, KPNA3, KPNB1,
KRT18, KRT19, KRT8, LBR, LDHA, LETM1, LGALS1, LMNA, LRRC58, LRRFIP1, LSM14A, LSM4, MACF1, MACROH2A1, MAD2L1, MAP4, MAPRE1, MARS1, MAT2B, MCM3, MDH2, MDK, MDM2, MED13L, MET,
MFN2, MIB1, MKNK2, MLEC, MOB1A, MPP7, MPRIP, MRPL42, MSI2, MSN, MT-ND2, MT1E, MTDH, MTFR1, MTHFD1L, MTHFD2, MTPN, MYL12B, NAA15, NAA50, NACA, NAP1L1, NF2, NFAT5, NFIB,
NIP7, NMT1, NOC2L, NOLC1, NOMO1, NOMO2, NONO, NPM1, NQO1, NUCKS1, NUCLEOLIN, NUP188, NUP210, NXN, OAT, OLA1, OSBPL8, OTUD6B, P4HB, PA2G4, PABPC1, PAFAH1B2, PAK2, PALM2AKAP2, PARP1,
PBK, PCNA, PDAP1, PDIA4, PDS5A, PFN1, PGAM1, PGRMC1, PHGDH, PHLDB2, PKM, PLAU, PLEC, PLEKHB2, PM20D2, PODXL, POLDIP2, POLE3, PPAT, PPIA, PPIB, PPP1CB, PPP2CA, PPP4R1, PRKAA1,
PRKDC, PRPF19, PRPF8, PRPS2, PRRC2B, PSAT1, PSIP1, PSMD1, PTBP1, PTGES3, PTGFRN, PTMA, PTMAP5, PTPN11, PTPRF, PYCR1, QSER1, RAB14, RAC1, RACGAP1, RACK1, RAD23B, RAN, RASSF3, RBM22,
RBMX, RC3H2, RCN2, RDX, REST, RFWD3, RHOC, RHOF, RNGTT, RPA1, RPL15, RPL38, RPL6, RPL7L1, RPL8, RPS2, RPS4X, RRM2, RSL24D1, RTN3, RUVBL2, S100A6, SACS, SCAMP1, SCARB1,
SEC23A, SEC61A1, SEL1L, SELENOI, SELENON, SERTAD2, SET, SETD7, SF1, SF3B1, SFPQ, SHC1, SHISA5, SINHCAF, SLC25A5, SLC35E1, SLC38A1, SLC39A14, SLC3A2, SLC7A1, SLC7A11, SLC7A5, SMC2, SMC4, SMS,
SMURF2, SNRNP200, SNRPC, SNX3, SOD2, SOX9, SPOPL, SPTAN1, SPTBN1, SRSF1, SRSF11, SRSF3, SRSF4, SSRP1, STAT1, STAU1, STK39, STRAP, STT3A, SUB1, SYNCRIP, SYNGR2, TAF9B, TARS1, TCEA1,
TFRC, TGM2, THBS1, THRAP3, THUMPD1, TIMCC, TKT, TMED10, TMEM123, TMEM33, TMEM64, TMSB4X, TNFRSF12A, TNS4, TOMM20, TOMM70, TPD52L2, TPI1, TPM2, TPM3, TPX2, TRIB3, TRIM25, TRIM28, TRIM37,
TSC22D1, TUBA1B, TUBB3, TUBB4B, TUBB6, TWF1, TXNRD1, U2AF2, UBA2, UBAP2L, UBB, UBE2M, UBE2S, UBE2Z, UBFD1, UBR4, UBXN1, UHMK1, UNC119B, USP10, USP12, USP22, VDAC2, VEZF1, VSNL1,
WARS1, WDR1, WDR82, WWTR1, XPOT, XRCC5, YARS1, YBX1, YME1L1, YTHDF2, YWHAB, YWHAE, YWHAG, YWHAZ, ZFP36L1, ZFR, ZNF704, ZYX

Set: BEGAIN HCT116 knockdown GSE56788
Study: GSE56788
